Silenced gene: PPP1R3B
Species: Homo sapiens
Database: CM4AI KOLF21J CRISPRi Gene Perturbation Atlas, Harmonizome

Up-regulated genes (250):
MYH7B, ACOT12, PRF1, C11orf87, KLHL10, EPO, RAB7B, ERLN, PGLYRP2, EDEM3, ARR3, PER2, KLK4, GPD1, MUC16, RBP4, GAD1, THSD8, LY6L, OR14A2, APOBEC1, EPB42, ZNF99, ADRM1, C18orf54,
ZNF678, PEX19, MRAP2, C2CD4A, GBP2, INPP5K, PPP1R14B, RASSF6, DEFA5, MS4A4A, IGIP, SCO1, BEX3, RAB36, KIF1C, TRPV5, KRT8, SYCE3, AVP, TCAP, ARMH3, POU5F1B, LORICRIN, MAGEF1, FOCAD,
AXDND1, PCDHB12, MYO1G, ALG12, RNF227, TRIM77, SLC26A9, PITX1, STEAP4, SEMA3G, LCMT2, ID3, PCDHGB3, UQCR11, HMX3, UGT1A8, MRPL12, TNFRSF12A, BHMT, RSPH10B, NMRAL1, DUSP23, SPMIP7, CFAP299, GNLY,
CPZ, MYOC, CADM1, CST1, PDCD1LG2, SKAP2, IL31RA, ADRB1, CEND1, PNMA5, FABP3, PCDHGB2, UBE2F, DPPA3, ADAM7, FOXI2, RACGAP1, CDKN2A, LTF, CHRNA10, TCF21, USP17L7, OLIG3, LCN1, DCSTAMP,
TMEM230, MUC22, ANXA9, OR5V1, SHBG, HSPB9, PPP1R14A, GOLGA8A, TOP2A, NEUROD2, TMEM235, CCNB3, WNT8B, MTTP, ASCL5, NACA2, ETV2, MISP, PCDHA13, AICDA, DLX3, PON1, PLVAP, ZNF185, SYTL4,
C13orf46, OR1B1, MTREX, SOFU1, ARHGDIA, MYL3, COXFA4L2, INSM1, CLEC18C, SHE, GGACT, SULT6B1, ZNF511, DCAF17, LMOD3, PAX7, GYPB, MTMR14, B4GALNT2, FGD2, GCOM1, ISLR2, PRODH2, LACTB2, CERKL,
GOLGA6D, WNT9A, MRPL44, GPRASP1, REM1, SOSTDC1, LTB4R2, SRPK3, MROH5, TNFRSF14, HAND1, FAM240B, ATP13A5, IL10RA, F7, CALM2, UPK3BL1, RAPSN, REELD1, FETUB, GLUD2, PVRIG, SIM2, WNT4, SCRT2,
WNT16, LCN12, IL2RA, CD209, LAMB4, ZC3H8, TEKT5, RHEX, ABRA, COPRS, CXCR4, CCDC77, PNLIP, C10orf67, GH2, OSBP, ACTR3, DCAF11, TUBA8, CCDC187, SELPLG, KRTAP5-9, CDC37L1, C20orf204, SLC17A3,
CDK5RAP3, TEX12, KL, HORMAD1, MAGEB2, CATSPERZ, ADRA1B, CDC20, GATA1, CCDC120, GLIPR1L2, LIPJ, PDIA2, UCP2, TSSK4, GSDMA, TGM1, PCED1A, TUBE1, MAB21L1, ITGAL, MT1X, CPSF4L, HKDC1, IFIT1B,
TFPI, CELF6, BPIFB1, COX7A1, AQP6, OR56B1, SRL, LSM3, GAS2L3, TFAP4, TUBB8, TP53INP2, PRB1, ANGPTL5, GPR101, SLC22A16, IL5, C19orf67, LSM7, SOST, CPO, FGF9, GPR35, G6PC2, RAB6D
